Organism: Homo sapiens
Source: Harmonizome dataset LINCS L1000 CMAP Signatures of Differentially Expressed Genes for Small Molecules
Set type: small molecule perturbation
Association: gene-small molecule associations by differential expression of gene following small molecule perturbation
Measurement: gene expression by L1000 assay

Increased expression (68):
1060P11.3, ADRB2, AQP3, BMP2, CAPN2, CAV1, CD320, CD55, CD59, CLTB, CXADR, CXCL1, CXCL14, DST, DUSP4, DUSP6, ENO1, FABP4, FABP5, FHL1, FOSL1, GALNT3, GPX3, ISG20, JAG1,
KLF4, KRT14, KRT6B, KRT7, LAMC2, LYST, MAFF, MAP2K3, MT1E, MT1F, MT1G, MT1H, MT1HL1, MT1X, MT2A, MTF2, MYBPC1, NEBL, PLAT, PLCB1, PRR7, RCAN1, S100A2, S100A6, SERPINB2,
SERPINB5, SERPINE2, SFRP1, SHC1, SMAD3, SPRY2, SUB1, TFF1, TGFA, TGFBR3, TIAM1, TM4SF1, TMEM158, TNC, TRIM2, VIM, WSB2, YWHAB

Decreased expression (32):
PLXNB2, RBPMS, RGCC, C1QA, COL3A1, H2BC8, HLA-DQA1, GHR, GLUL, MYO1D, BGN, H2AC6, COL5A2, H2BC21, RGS1, COL15A1, QPRT, COL1A1, COL4A1, SKP1, ZNF423, HEBP1, TMSB15A, PRKCD, FTH1,
CD14, ASPN, COL1A2, BLVRB, BCHE, H1-2, CLDN10

Set: BRD-K67578145_GDC-0879_MCF7_24_h_1.11_um
